Set: KAT2B
Species: Homo sapiens
Database: Harmonizome dataset LINCS L1000 CMAP CRISPR Knockout Consensus Signatures
Description: K(lysine) acetyltransferase 2B. CBP and p300 are large nuclear proteins that bind to many sequence-specific factors involved in cell growth and/or differentiation, including c-jun and the adenoviral oncoprotein E1A. The protein encoded by this gene associates with p300/CBP. It has in vitro and in vivo binding activity with CBP and p300, and competes with E1A for binding sites in p300/CBP. It has histone acetyl transferase activity with core histones and nucleosome core particles, indicating that this protein plays a direct role in transcriptional regulation. [provided by RefSeq, Jul 2008] (NCBI Entrez Gene Database, 8850)
Link: https://ncbi.nlm.nih.gov/gene/8850
Set type: gene perturbation
Association: gene-gene associations by differential expression of gene A following perturbation of gene B
Measurement: gene expression by L1000 assay

Increased expression (249):
PTGS2, IFI27, TNFSF10, GPM6B, RRAGA, GRB7, CA2, MICAL2, NPIPB3, FABP4, RNF167, TPBG, IFI44L, SPON1, IFITM1, AQP1, PFKFB3, AGTR1, IFI6, SIRT3, HSPA2, MXI1, SLC39A8, SLC2A1, BST2,
GATA3, DAAM2, CXCL8, ASS1, FIS1, COG7, TGFBI, THBD, WARS1, NRN1, TRIB2, RSAD2, CFB, MAGEA3, SEMA3C, NTRK2, ANOS1, HSPH1, MYH10, RTN1, ZNF721, DNMT3A, FOSB, ERAP2, SEC14L1,
CXCL14, LEF1, DNAJA3, ZNF652, GUSBP3, TCIM, GPRC5A, PON2, ADH1B, RHOBTB3, ADM, NAB1, GJA1, DNAJC12, ZNF160, XAF1, SNX11, MT1E, ABCC5, TSC22D1, CSRP2, IKZF1, TUBB2A, PSIP1, AIM2,
MECOM, RRAGD, BMP4, COL4A5, TPD52, ISG15, TAPBP, CD55, SYT1, C1QTNF3, BTN3A2, CXCL10, HILPDA, JCHAIN, LINC00623, SORL1, EGR1, OPHN1, IFIT3, IFI16, MX1, PTK2, LAMP3, NIBAN1, PLGRKT,
DMTF1, IFI44, ACKR3, BIRC3, GREM1, MAFB, FABP5, SELL, SLPI, ALDH5A1, GPRC5B, PIP, BTN3A3, GPR137B, UBE2L6, PSMB9, IFIT1, ABLIM1, RNF144A, MPHOSPH8, EFHC1, PEA15, CP, IDO1, GTF2H2B,
CADM1, GCA, TMEM140, CXCL13, TNIP1, RGS1, HERC5, SOD2, HERC6, ITPKB, NPY1R, SPRY2, MMP7, PRR11, IER5, PF4, FCGR2A, FMR1, HAUS2, GIMAP6, NDE1, CD36, HBB, CHN1, PRKAR2B,
H2AC6, HSPA6, IGFBP2, RELB, GATAD1, FKBP4, GPNMB, SP110, IGLL1, CITED2, NCF2, ANKS1A, HECA, AEBP1, TFPI2, RUNX3, TMEM164, MARF1, RNASET2, SNCA, DNAJA1, ATP8B1, BDH2, TAL1, TFRC,
ZBTB20, GMPR, PDAP1, PIR, C5AR1, SGCE, AHSP, PPBP, ALCAM, IL2RG, SSBP2, LANCL1, IRF7, AAGAB, PRKD3, SDCBP, PCSK6, FAXDC2, BTN3A1, ADCY1, TAP2, CX3CR1, ALAS2, WDR45, NCALD,
DUT, PTGER4, IL6, CXCR4, KANK1, WIPI2, CXCL2, CAPRIN2, HDAC9, SMYD2, CTSK, WDR19, ALOX5, AUTS2, GAL, C14orf132, BFAR, TAP1, ATP9A, RIGI, HLA-C, TFR2, BCL2L1, ATF3, ENO2,
IVNS1ABP, NAV2, DST, IL7R, ZNF611, KRT18, ADIRF, TCF7, OAS3, RNF187, SLC7A7, DIP2A, SCUBE2, MPDZ, FGFR1, SKAP2, MFAP3L, PTHLH, AXL, RBL2, NEBL, WBP2, PIEZO2, H2BC5

Decreased expression (249):
WASHC4, TUBB6, AKAP8, CRIP1, PEG3, DLK1, SRC, EIF1AY, HS2ST1, COL3A1, FGG, IMPA2, SERPINB2, ACAT2, GATA6, TFF3, CTSZ, PDGFRA, NDN, HOPX, RPS4Y1, NQO1, RARRES1, PHYH, LGALS3,
BEX1, PITX1, PDE4D, ALDH3A2, DHRS2, NPR3, DIRAS3, PGAM1, GPX3, LGR5, MEN1, ME1, ACTA1, THAP12, PLPP3, CKM, S100A10, TAGLN, FERMT1, GUCY2C, RAMP1, GSTM3, SPINK1, GAPDH, KDM5D,
E2F2, KLK5, KLHL41, VNN1, DDX3Y, MAMLD1, FGA, KRT15, S100A14, NPTX2, ACTA2, KCNE4, CCND2, MYL1, FABP7, PAK3, ANPEP, PENK, CD52, EHBP1, HAS2, SMPDL3A, VWA1, ITGAE, HNMT,
PCP4, GAS1, WDR7, COQ8A, KRT14, CRLF1, PKP2, MYOT, NKX2-2, HLA-DPA1, VIL1, ATP5MJ, MYL2, MYH2, SHISAL1, PAPPA, CCL20, CEBPA, TESC, SYNGR3, WNT5A, NELL1, GSTP1, UGT2A3, EFNA1,
SUCLG2, CEACAM5, GLOD4, MGAM, CALML5, TIMM9, SORBS2, TMEM38B, SMARCD3, CALB2, SLC23A2, TM4SF20, CLEC11A, TNNC2, NPC2, PTPN13, ABHD6, ASCL1, FOXE1, ACVR2A, THY1, RAB25, REG1B, POLR2L, GSAP,
ABCC3, ALDH1A1, PFKL, RNF128, NEFH, KRT7, DUOX2, TBX3, CHMP4A, SPATA20, CCN2, AGR2, ARHGEF28, FDX1, PGAP1, NFATC1, PGF, TFF1, MCAM, SYNE3, ATP8B4, MTA1, CALCA, RBPMS, TNNI2,
PTPRE, PITX2, DRAM1, GRK5, ENC1, GPX2, PHACTR2, SQSTM1, TPM3, CSRP3, NID2, SLC25A6, TMED3, FLRT3, ATP1B3, SNTB1, PRSS12, LGALS2, TYMS, TRIAP1, OXA1L, NRCAM, DEFA5, TCTA, SCGB2A1,
SIVA1, KCNJ15, PTP4A3, TVP23B, TIMP3, BIN1, ABCB1, ISOC1, DES, PLOD2, SELENOF, SLC47A1, TMOD3, NFASC, MUC13, NR1D2, TTN, EEF1D, PCSK1, SLC39A4, DAD1, TMPRSS4, FGB, ABCD3, BPIFA1,
COQ2, TNNI1, FBXO34, SELENOT, CLDN1, CEP55, LOXL1, MMP12, HSD3B2, BASP1, ZBED1, PPP1R13B, CALML3, S100P, TSPO, ACSL4, TMEM14A, CTSH, PKIA, FGL1, TMEM176A, USP9Y, KCTD14, PDE4DIP, LGALS4,
CFD, AAMDC, AKR1B10, AKR1A1, TECR, EVI5, CAND2, SUMO3, TFF2, CHAC1, LGR4, CA10, SUSD5, COPE, PTN, TENT5A, SOX11, GPR35, CNR1, TOR1AIP1, CYTH1, PTGER2, DMD, SERPINB3
